1-HYDROXYPHENAZINE
Homo sapiens, Enrichr library LINCS L1000 Chem Pert Consensus Sigs

Set type: genes differentially expressed after treatment with a drug or compound
Resource: https://maayanlab.cloud/sigcom-lincs/#/Download

Up-regulated or higher (241):
NKX2-2, IFITM3, RIPOR2, SCNN1A, SYT1, TSC22D3, R3HDM2, MYBL1, GSPT2, PSAT1, PIP5K1B, SFI1, AKR1B10, LSM5, TM7SF2, SLC1A1, RAP1GAP2, VPREB3, ADO, ALDH3A1, JADE2, GOT1, NDUFB1, PON3, CBS,
IGFBP2, RAB5B, RXYLT1, NDUFS1, ALG6, PCCB, CLC, ASPH, CAPN3, TPD52, CPB1, AZGP1, GSTA1, COPS7A, UVRAG, KCNE4, SLC3A2, PRDX2, DEFA5, PLAC8, GRIA2, SRD5A1, EPHA1, DEFA6, VSNL1,
FA2H, CD40, ECM1, LYST, ZBTB20, PFKM, TRIB3, ABLIM1, MS4A3, GULP1, STC2, TMPRSS11E, SNAPC5, ASXL2, CRABP2, TCL1A, CDKN1A, HMGN3, PATZ1, KRT6A, MID1IP1, HDHD5, ACAT1, NSUN5, ELANE,
CST3, NTS, TKFC, SEMA5A, ASNS, RASGRP2, TPD52L1, PCK2, DBI, TXNDC9, GLRX, PDLIM5, EAPP, GPR18, CEACAM5, GPR17, AKAP7, SMPDL3A, EFR3A, NMU, AKR1C3, SMC6, JCHAIN, SERPINI1, CYB5A,
ORC1, HNMT, LY96, DEFA4, IARS2, KLRB1, MPO, STXBP6, G0S2, GAD1, TGIF1, KRT19, AHSP, PIP4K2C, TRIB2, HBD, METTL17, OSBPL8, HPGD, SLCO4C1, CD72, GDF15, SH3YL1, ADH7, CTH,
AGT, BANK1, IFIT1, SIDT2, FUT8, KHDRBS3, EMX2, EEF1A2, PLA1A, IL1RN, PROM1, AGPAT1, PAX5, SLC16A6, COX7B, XYLT1, DENND4B, USP13, DNAJA3, CYFIP2, SUCLG2, S100A9, BLNK, CSNK1A1, SPIB,
ALOX5, ARNT2, TUBB2A, JAG1, MAMLD1, SPTSSA, AASDHPPT, MOSPD1, ARMCX1, UNC13B, PIK3C2B, PPOX, SLC37A4, MGAM, ENPP4, NEO1, USP18, CHAC1, SLC30A1, ALDH6A1, STK39, DHCR7, SPINK4, HAL, EFL1,
SERPINB2, GALC, PRUNE2, PRSS8, NQO1, WASHC4, BCL2L13, ERI2, VTCN1, KCNS3, IDH1, QDPR, STARD7, FGFR2, OGG1, UGT2A3, FDXR, MPC1, ALCAM, GNAS, EPB41L4B, BEX1, S100A14, MS4A1, RAPGEF4,
TSPAN13, EPHX1, ACAT2, NLGN1, REG1A, CA11, G3BP1, SLC7A1, KCNJ16, DUSP5, RGS13, DDT, GPR37, MB, GALNT3, RAB38, SMG7, RUBCNL, INHBE, CSTA, HLA-DOB, SHMT2, GABBR1, SLC7A11, NPTN,
ENPEP, DEFB1, ARMCX6, TMEM14A, COMT, HIP1R, PDP1, TCN1, ZBTB18, CEACAM6, POLR2H, BPI, CHMP4A, CD19, NDUFB5, PHGDH

Down-regulated or lower (249):
A2M ABCC4 ABCG1 ACOT9 ADAM9 AEBP1 AKAP12 ANGPT1 ANKRD11 ARHGDIB ARL6IP5 BHLHE41 BICD1 BMP2 BMP6 C1R C1S C3 CA12 CA9 CACYBP CAV1 CAVIN1 CCL20 CD14
CD163 CDK2AP1 CELF2 CETN2 CFH CGA CHP1 CKB CLDN8 COL15A1 COL1A1 COL1A2 COL4A1 COL4A2 COL6A3 COL8A2 COL9A3 COLEC12 COPZ2 CP CPM CPQ CRY1 CSGALNACT1 CSRP2
CTNNAL1 CTSS CTSZ CX3CR1 CXCL1 CXCL2 CXCL3 CXCL5 DAPK1 DDHD2 DHFR DHRS3 DMD DNM1L DOCK4 DPYD EFEMP1 EFEMP2 EFNA1 EIF4G1 ENC1 ENO2 ERGIC2 EVA1B FAM171A1
FBN1 FBN2 FCGBP FCGR2A FERMT2 FILIP1L FLI1 FN1 FNBP1 FNDC3B FOXD1 FST FSTL1 FXYD5 FYB1 GAS2 GBP2 GLT8D2 GLUL GNA13 GPRC5A HCLS1 HEY1 HMG20B HP
HSP90AA1 HSPA1A ID1 ID2 ID3 ID4 IFRD2 IGF1R IGF2BP3 IGFBP6 IL2RG IL6ST ISLR ITGB4 ITGBL1 ITM2A ITPR2 IVNS1ABP JMJD6 KCTD12 KIF20A KLF5 KLF6 KLF7 KLHL21
KPNA2 KRT17 LAMA2 LAMA4 LAMB1 LAMC2 LCN2 LIMCH1 LIMS1 LOX LOXL2 LPL LRRC59 LRRFIP1 LTBP1 LTBP2 LTF MAN1C1 MAP7D1 MECOM MED21 MFAP2 MGP MLLT3 MLXIP
MMP9 MPPED2 MTUS1 MUC5B NAA15 NDNF NDRG1 NFIC NID2 NREP OLFML2B PBX3 PCDH9 PCK1 PCNA PCOLCE2 PCSK5 PCYOX1 PDGFRL PDLIM3 PDPN PFKFB3 PLA2G2A PLAUR PLOD2
PLTP PMEPA1 POGLUT2 PPP1CB PRELP PRMT1 PTGES PTHLH PTP4A2 PTX3 RBPJ RBPMS RELN RESF1 RFTN1 RHOBTB1 RHOC RLF RNF24 RNFT1 ROBO1 RPS4Y1 RRBP1 S100P SCYL2
SDC2 SERPINA3 SERPINE2 SERPING1 SFRP4 SHB SINHCAF SLC4A4 SLIT2 SNTB2 SOD2 SOX9 SPAG1 SPARC SPOCK2 SRSF1 SSR3 ST3GAL1 SULF1 TACC1 TAF9B TANK TENM3 TFPI TGFBR2
THBS1 THBS4 TIMP3 TMEM50B TNC TNFAIP2 TNFAIP3 TNIP1 TNS3 TRAM1 TRAPPC3 TSPAN1 TWSG1 USP34 VEGFC VWF WWTR1 XPO7 YARS2 ZBED2 ZNF432 ZNF586 ZNF91 ZSCAN18
